Set: cisapride-6706
Species: Homo sapiens
Database: Harmonizome dataset CMAP Signatures of Differentially Expressed Genes for Small Molecules
Set type: small molecule perturbation
Association: gene-small molecule associations by differential expression of gene following small molecule perturbation
Measurement: gene expression by microarray

Increased expression (98):
GJD2, N4BP2L2-IT2, TUBA4B, ZNF639, TTC22, PATJ, KDM4C, NR1H4, CISH, RUNX1, MEAK7, RGS5, FGF20, PKLR, PCDHB13, CNGB3, KRT37, LOX, CD58, HOXD9, LY9, ZNF280A, CD79B, DSCAM, CHRNA3,
PTPN1, UBE2I, LIMD1, RPH3AL, MAGEA10, MINDY1, KDM6B, SNED1, MMP14, GNA15, PCDH11Y, PFKFB3, SLC22A7, ING4, HABP4, LOC647070, CTNS, SEMA6D, GABBR2, ZMAT4, CPN2, SAYSD1, MED25, PLCL2, HLF,
C1S, AHSG, ADGRF5, GATA4, TBC1D2, TEX13B, GPR22, MBD2, TBX1, EBF2, C3, MR1, BRF1, JADE2, SDHD, TRMO, EFR3B, TRPC3, TLX3, LRRC2, XPNPEP1, A4GNT, ADGRA2, OLFM4, CSF1,
LEFTY1, CITED1, MORC1, KCNMB1, MAGEA5P, ARVCF, CACNA1I, KCND3, SIRT5, CA1, RARRES2, UCP1, CYP2C9, STC1, ARMC6, MAPK10, PKNOX2, RFPL1S, PPP4R4, SCGB1A1, MTCP1, PRAMEF11, NIPSNAP3B

Decreased expression (96):
ALG12, B3GALT4, B3GNT2, BACH2, BEX1, BRIP1, C1RL, CAPN5, CBL, CCP110, CDH3, CEP85, CHM, CHRDL1, CLDND1, CLN6, CORO1A, CYP7B1, DAGLA, DCLRE1A, DDN, DEAF1, DNMT3B, EIF2S3, EXOC5,
FAAP100, FBXW7, FKBP5, GFOD2, GJC1, GMPR, GNA13, GPNMB, GRAMD1C, GTF2I, H2BC11, H2BC15, HAMP, HNRNPA3P1, HOOK1, HOXA7, HP1BP3, IREB2, IRF1, KDM8, KIAA0319L, KIF13B, KRT6A, KRT9, LIME1,
LINC00472, LRP3, LRRC61, LYPD3, MB, METTL16, MOCS3, MRM1, MRNIP, MRPS18C, MYL5, NAALAD2, NABP2, NDRG4, NFKBIL1, NUDT2, PARM1, PIK3R2, PLAG1, POLM, PRICKLE3, R3HCC1L, RAB17, RNF126P1, ROR1,
S100A3, SEMA3A, SENP2, SERGEF, SH2D2A, SNAI2, SNAPC2, SPTBN2, STK16, STRN, SULT1B1, TBL1XR1, THRAP3, TM7SF2, TOM1, TOPORS, TRIM25, TRMT9B, TTLL1, WDR62, XAB2
